Gene set: BRD-K04548931_-666_A375_6.0_h_10.0_um
Species: Homo sapiens
Database: Harmonizome dataset LINCS L1000 CMAP Signatures of Differentially Expressed Genes for Small Molecules
Set type: small molecule perturbation
Association: gene-small molecule associations by differential expression of gene following small molecule perturbation
Measurement: gene expression by L1000 assay

Increased expression (105):
1060P11.3, A2M, ABAT, ACKR3, ACTG2, ADA2, ALDH3A2, ANXA4, APPBP2, AQP1, AQP9, ARHGAP44, BLVRB, BSG, CA1, CASP1, CD200, CD52, CDH1, CEACAM7, CELSR1, CFB, CHI3L1, CKB, COL1A2,
COL3A1, COLEC12, CSF2RB, CXCL10, CYP4B1, DCHS1, DCN, DDX60, EGFL6, EIF5A, FGG, FILIP1L, FOXF1, GJA1, HBB, HBD, HLA-B, HLA-DQA1, IDH2, IFI6, IFIT1, IFITM1, IFITM3, IFT57, IGFBP2,
IGL, KCNH2, KCNJ2, LDOC1, LRRC17, LYZ, MAOA, MATN2, MMP9, NMU, NREP, NSG1, NUPR1, PBX1, PCK1, PCP4, PCSK6, PEG3, PRKAR2B, PTGS1, RARRES2, RASGRP1, RBP1, RGCC, RGS1,
RNASE6, ROBO1, RUBCNL, S100A8, SCG5, SCNN1A, SELENBP1, SELENOP, SEMA3C, SFTPA2, SFTPB, SH3BGRL, SOX11, THBS2, TIMP3, TMEM158, TMEM176A, TMEM176B, TMSB15A, TMSB15B, TNNC1, TNNT1, TRD, TRDV3, TSPAN7,
TUBA1A, VTCN1, XIST, ZFPM2, ZSCAN18

Decreased expression (181):
PDS5B, SET, CCNF, RPL27A, ADO, TLE1, SNRPE, NXT1, FHL2, SETD5, AMD1, IRS2, SMAD3, TENT5A, PARP2, DNAJB1, SNAPC1, NFKBIA, LSG1, RUNX3, MTF2, ETV5, CEBPB, VPS37B, JMJD6,
WEE1, DUSP5, HSPA1A, HSPA2, CXCL1, EIF4B, CDK7, ARPC5L, ABCF3, MCL1, ADNP, SLC19A2, WIPF2, BLCAP, SOCS5, KRT14, HOXA10, FOXC1, SYNJ2, MAPK6, S100P, VGLL4, RANBP6, MAFF, SRSF2,
IER3, NKX3-1, AKAP12, BAG5, CXCL12, BAG3, KLHL21, SUV39H1, HMOX1, RRAGD, DDIT4, SERTAD2, KRT7, KDM2A, SLC5A3, NTRK2, DUSP6, AQP3, BRPF1, KLF4, DKK1, NOTCH2NLA, ASXL2, RPS11, EXOSC4,
NUP98, MXRA7, FASTKD5, IL6R, TASOR2, EIF4A1, SACS, SOX9, CHD1, TLCD3A, GEMIN4, PTX3, SLC20A1, ABL1, TMEM243, UGCG, JADE1, SPRY2, EPHA2, HSPH1, RBM15, TCN1, PDGFA, ACBD3, MYLIP,
POLR1D, CYP1B1, IMP3, POLG2, PHLDA1, SAV1, RPP25, USP1, KAT6A, HSPA8, TIMM9, YTHDF1, SLC30A1, ADRB2, LDLR, TRIM32, DUSP7, DUSP4, SORL1, KEAP1, NRN1, PLK1, FABP7, RRS1, DBF4,
SNX11, CENPA, TBP, ZNF281, ISG20L2, DYRK1A, THUMPD1, CRK, CIAPIN1, HOXC6, NET1, CCNA2, SAP30, IER2, SCAF8, HOMER1, KRT10, TIPARP, RAD51C, ZC3H4, SERPINB5, FOSL1, ENC1, CDC25A, SPHK1,
MARCKS, TOB1, ZBTB1, TAF1D, EHD1, CDC6, CHERP, TSC22D2, TNC, UTP3, LRIF1, TGFBR2, RPP38, ARHGEF2, GRWD1, VEZF1, MAT2A, TRIAP1, NRIP1, CDCA4, ZMYM2, RAB14, FOXJ3, FSCN1, ZFP36L2,
SPATA2, COIL, NUP62, KHDC4, COA1, TXLNA
